Organism: Homo sapiens
Source: Harmonizome dataset LINCS L1000 CMAP Signatures of Differentially Expressed Genes for Small Molecules
Set type: small molecule perturbation
Association: gene-small molecule associations by differential expression of gene following small molecule perturbation
Measurement: gene expression by L1000 assay

Increased expression (10):
- KIF20A (kinesin family member 20A)
- AKR1C2 (aldo-keto reductase family 1 member C2)
- SNX7 (sorting nexin 7)
- HEBP1 (heme binding protein 1)
- CDKN2C (cyclin dependent kinase inhibitor 2C)
- CDC25B (cell division cycle 25B)
- AKR1B10 (aldo-keto reductase family 1 member B10)
- RGS2 (regulator of G protein signaling 2)
- DNAJB9 (DnaJ heat shock protein family (Hsp40) member B9)
- CCNA2 (cyclin A2)

Decreased expression (13):
KRT19 1060P11.3 TFPI2 IFI27 ADIRF RAP1GAP GLUL SERPINA1 LGALS3 ADD3 DKK3 CAV1 C4BPA

Gene list: BRD-K27665173_PDGF Receptor Tyrosine Kinase Inhibitor I_VCAP_24.0_h_10.0_um
